# (R)-Verapamil (hydrochloride)_SW 1088

Organism: Homo sapiens
Source: Harmonizome dataset Tahoe Therapeutics Tahoe 100M Perturbation Atlas
Set type: drug perturbation
Association: gene-drug perturbation associations by differential expression of gene following drug perturbation
Measurement: gene expression by RNA-seq

(R)-Verapamil (hydrochloride) perturbation in SW 1088 cell line (Tahoe Therapeutics)

Increased expression (100):
IGFBP3 ERRFI1 EGFR FNDC3A TXNRD1 IGF2 PITPNC1 KYNU PDLIM5 PRKN SPTBN1 NCOA7 AKAP12 SETBP1 WWTR1 PDE4D FHIT GTF2IRD1 SOX5 TSC22D1 TEAD1 SMAD3 USP34 RALGAPA2 ATXN1
SEPTIN9 NPAS2 ARHGAP24 GPC6 TCF12 ZMIZ1 LUC7L2 EXT1 TIMP3 IGF2BP2 CD55 ACTN1 PTPRM PLOD2 EFNA5 GCC2 EXOC4 UTRN HMGA2 IMMP2L WNT5A STAT1 ALK SMC4 RBBP6
ATM MAGI2 NRIP1 DLGAP4 PARP14 CXCL8 STXBP5 RABGAP1L ATP2B1 PALM2AKAP2 MAP4K4 FAM20C EEPD1 BRIP1 VPS54 SPRED2 STAT3 FARS2 THSD4 RPS2 PDS5A AFDN NIN EIF2AK2 POLA1
G3BP2 ITPR1 HDAC4 MPRIP MYH9 DNAJB1 RPRD1B CHST11 IRAK2 STAU2 RPS17 BMPR2 EEA1 DYNC2I1 CRIM1 ZBTB20 AGAP1 CDH13 AHR NABP1 BCAS3 CCDC14 ITPR2 CLIP1 PID1

Decreased expression (100):
- VIM (vimentin)
- TMSB10 (thymosin beta 10)
- GAPDH (glyceraldehyde-3-phosphate dehydrogenase)
- SPARC (secreted protein acidic and cysteine rich)
- MT2A (metallothionein 2A)
- HSPA5 (heat shock protein family A (Hsp70) member 5)
- B2M (beta-2-microglobulin)
- HSP90B1 (heat shock protein 90 beta family member 1)
- COL1A2 (collagen type I alpha 2 chain)
- MT1X (metallothionein 1X)
- HLA-B (major histocompatibility complex, class I, B)
- TMEM158 (transmembrane protein 158)
- TGFBI (transforming growth factor beta induced)
- F3 (coagulation factor III, tissue factor)
- COL1A1 (collagen type I alpha 1 chain)
- PTMA (prothymosin alpha)
- FTL (ferritin light chain)
- MAP1B (microtubule associated protein 1B)
- POTEF (POTE ankyrin domain family member F)
- ERO1A (endoplasmic reticulum oxidoreductase 1 alpha)
- COL6A3 (collagen type VI alpha 3 chain)
- FTH1 (ferritin heavy chain 1)
- CALD1 (caldesmon 1)
- PRSS23 (serine protease 23)
- UBC (ubiquitin C)
- CALR (calreticulin)
- LGALS1 (galectin 1)
- LOC112694756 (uncharaterized LOC112694756)
- P4HA2 (prolyl 4-hydroxylase subunit alpha 2)
- ENO1 (enolase 1)
- SERPINE1 (serpin family E member 1)
- CANX (calnexin)
- SERPINE2 (serpin family E member 2)
- RTN4 (reticulon 4)
- ANXA2 (annexin A2)
- HLA-A (major histocompatibility complex, class I, A)
- HLA-C (major histocompatibility complex, class I, C)
- ELL2 (elongation factor for RNA polymerase II 2)
- RRBP1 (ribosome binding protein 1)
- P4HB (prolyl 4-hydroxylase subunit beta)
- PTN (pleiotrophin)
- TENT5A (terminal nucleotidyltransferase 5A)
- COL6A1 (collagen type VI alpha 1 chain)
- EIF1 (eukaryotic translation initiation factor 1)
- CALU (calumenin)
- H3-3B (H3.3 histone B)
- TPM4 (tropomyosin 4)
- ZC3HAV1 (zinc finger CCCH-type containing, antiviral 1)
- RAB1A (RAB1A, member RAS oncogene family)
- PKM (pyruvate kinase M1/2)
- GOLGA4 (golgin A4)
- CCNI (cyclin I)
- UGCG (UDP-glucose ceramide glucosyltransferase)
- GLG1 (golgi glycoprotein 1)
- S100A6 (S100 calcium binding protein A6)
- LOX (lysyl oxidase)
- TPM1 (tropomyosin 1)
- LMNA (lamin A/C)
- PGK1 (phosphoglycerate kinase 1)
- ANKRD11 (ankyrin repeat domain 11)
- COL6A2 (collagen type VI alpha 2 chain)
- SDC4 (syndecan 4)
- S100A9 (S100 calcium binding protein A9)
- SEPTIN7 (septin 7)
- PFN1 (profilin 1)
- MARCKS (myristoylated alanine rich protein kinase C substrate)
- PDIA3 (protein disulfide isomerase family A member 3)
- AHNAK (AHNAK nucleoprotein)
- AP3B1 (adaptor related protein complex 3 subunit beta 1)
- KMT2E (lysine methyltransferase 2E (inactive))
- TRA2A (transformer 2 alpha homolog)
- GARS1 (glycyl-tRNA synthetase 1)
- VDAC1 (voltage dependent anion channel 1)
- P4HA1 (prolyl 4-hydroxylase subunit alpha 1)
- ADM (adrenomedullin)
- SETD5 (SET domain containing 5)
- MATR3 (matrin 3)
- BSG (basigin (Ok blood group))
- HYCC1 (hyccin PI4KA lipid kinase complex subunit 1)
- TMSB4X (thymosin beta 4 X-linked)
- ITGA3 (integrin subunit alpha 3)
- HOOK2 (hook microtubule tethering protein 2)
- RPL34 (ribosomal protein L34)
- WASF2 (WASP family member 2)
- ITGA5 (integrin subunit alpha 5)
- LMAN1 (lectin, mannose binding 1)
- NUCKS1 (nuclear casein kinase and cyclin dependent kinase substrate 1)
- CALM2 (calmodulin 2)
- GNAS (GNAS complex locus)
- RPS8 (ribosomal protein S8)
- PDIA6 (protein disulfide isomerase family A member 6)
- IGFBP7 (insulin like growth factor binding protein 7)
- ANKRD17 (ankyrin repeat domain 17)
- CTSB (cathepsin B)
- KCNMA1 (potassium calcium-activated channel subfamily M alpha 1)
- TAGLN2 (transgelin 2)
- SRP54 (signal recognition particle 54)
- ZNF395 (zinc finger protein 395)
- MMAB (metabolism of cobalamin associated B)
- HDLBP (high density lipoprotein binding protein)
